Organism: Homo sapiens
Source: Harmonizome dataset LINCS L1000 CMAP Signatures of Differentially Expressed Genes for Small Molecules
Set type: small molecule perturbation
Association: gene-small molecule associations by differential expression of gene following small molecule perturbation
Measurement: gene expression by L1000 assay

Increased expression (49):
NSDHL, ARFGAP3, NEAT1, IDI1, EDEM1, FADS1, DDIT4, MSMO1, SEC24D, NAMPT, SLC4A4, GALNT3, TTN, CCNG2, SLC2A3, CDK2AP2, PHGDH, GLRX, HSPA6, CRISP3, TNFSF10, TCN1, SLC7A11, NUCB2, MUC5B,
S100P, KLF5, TOB1, DNAJB9, DHCR24, NUPR1, CETN2, RAD9A, DDIT3, PERP, UFM1, MUC4, AK1, PDE4DIP, HMGCS1, FADS2, INSIG1, AARS1, LCN2, KDELR3, CYP51A1, CEACAM6, GDF15, HMGCR

Decreased expression (12):
ASPN, CCN1, EXOSC4, FABP5, FOSL1, HEY1, IL13RA2, NEFL, PECAM1, SLC5A6, SMYD3, SRSF7

Set: BRD-K62221994_-666_HT29_6.0_h_10.0_um
